# Familial combined hyperlipidaemia C0020474 human GSE11393 sample 267

Organism: Homo sapiens
Source: Enrichr library Disease Perturbations from GEO
Set type: genes differentially expressed in disease samples or models against controls
Resource: http://www.ncbi.nlm.nih.gov/geo/

Up-regulated or higher (298):
MILR1, TRIM36, C3, SNF8, PDE6D, CCL20, BCL2L2, GSDME, NR2C2, ZNF573, FBP1, MRTO4, GMPR, CYB5R1, ABCB4, GALNT7, CALCRL, PKD2, XYLT1, EIPR1, GTF2H5, MTHFSD, COL18A1, MMP10, HBQ1,
FN1, NSF, FXYD7, CHMP6, FABP3, AMFR, XK, CYFIP1, TBC1D12, TCEAL9, PID1, HLX, MYL9, MREG, ATP2C1, BCAT1, RLN1, ATXN2, PALLD, CXCL10, FCGR1CP, STT3A, CENPS, DHRS7B, GALE,
CPA3, LAIR2, IL19, NFE2L3, CYP11A1, NOC3L, ALAS2, IL3RA, CYP2W1, RGS16, WDR41, CD72, GPR35, ATXN1, IFT57, CLASRP, CTNND1, CHGB, ACVR2A, PPIB, SMG9, SMCO4, PUS1, CST6, SLC4A2,
ZNF532, PMS1, TNFAIP8, HDAC5, IL4, MSMO1, ANOS1, SLC4A1, SPRY1, CHCHD3, GNA12, RASA1, IFI27, INPP5F, ATP8B4, UGDH, PDGFA, LHFPL2, P2RY6, SCAND1, PDZK1IP1, MEF2A, TNF, SNCA, PSTPIP2,
HLA-DPB1, EVA1B, MINPP1, EBI3, ARMCX5, WDR3, NT5E, RIGI, ARHGEF10L, ERO1B, CXCL5, RAB13, SEMA3C, SERPINE2, POLI, SPP1, TNS3, THYN1, SYNGR3, CASP5, PLCL1, SFT2D2, CR2, PDGFC, PDIA6,
DSP, SLAMF1, VNN1, MRPL58, AK4, TRMT61B, CASP1, APOBEC3B, COQ9, OLFM4, KIZ, PTK2, FDFT1, IFI44L, BCL2L1, MRPL12, CD79A, SPINK1, THUMPD2, TFEC, PPP1R17, MITF, SNHG17, OPN3, EXOSC8,
MARCHF8, SDF2L1, ATP7A, KYNU, XCL2, ADA, TESPA1, MRM2, PTGER2, CD200, STYXL1, GSTM3, CLIC4, FCGR1BP, NTRK1, SDC2, RAP1GDS1, SERPINF1, CBR4, UXS1, LAMP3, CXCL11, CXCL1, TSPAN5, MYO10,
BTBD3, CCL24, STAP1, PBX3, HRAS, XPO1, CXCL9, DCTN5, RTP4, CAMSAP2, HBZ, TBC1D9, CEP15, CCR2, SNX19, PEA15, FADS3, TMEM204, IDO1, AMIGO2, CCL23, MICAL3, LOC100507397, POU2AF1, ADO,
BOLA2, HOMER2, SLC2A6, FABP5, FCGR2B, AHR, RPS6KC1, DRC9, LGALS2, THBS1, MRPL42, CD226, PROCR, HOXB2, PDF, LPL, HTRA1, CDYL, BORA, FERMT2, SASH1, RAI14, SERPING1, LOC100133583, ATP1B1,
ARMCX2, NETO2, SGPL1, CCL22, BACH2, ADAMDEC1, HEY1, ETHE1, KRT1, GLO1, HBD, MSC, EPB42, DYNC1I2, MGAT4B, GRINA, HIP1, IL15, AHSP, ERMP1, CLEC5A, MIR124-1HG, SHTN1, SEPTIN10, DAPK1,
UBXN6, RSAD2, PSMA6, HLA-DQB1, RIN2, BLNK, HDC, VIPAS39, SGPP1, HBG2, CEPT1, ANKRD55, DEAF1, TFPI, PDE4DIP, ALCAM, WNT5A, TXN, PLA2G7, GLRX5, IL6, GUCY1B1, TDRD7, CLIP2, DOCK4,
SQLE, NECTIN2, ASGR2, PIBF1, IL15RA, ZDHHC4, HLA-DQA1, SAV1, SELENBP1, TFPI2, DPYSL3, ATP10D, MERTK, GREM1, KLF11, CCDC90B, SCG5, LRRC42, SLC61A1, FAN1, TCF4, PKIA, FUCA1

Down-regulated or lower (302):
ABCG1, ABHD2, ABHD5, ACP3, ACTBP9, ADGRE3, AGAP1, ALOX5AP, ALPL, AMPD2, ANKRD36B, ANP32A, APOD, ARC, ARG1, ARHGAP15, ARHGAP25, ASAP1-IT1, ATG2A, ATP2A1, ATP2B4, AUNIP, AUTS2, BANK1, BASP1,
BCL2A1, BST1, BTNL8, C4BPA, C5AR1, CA4, CAMP, CARD8, CASP8, CAT, CCL7, CCND2, CCNP, CCR1, CD163, CD1C, CD24, CD300A, CD302, CD36, CDA, CDC42EP3, CEACAM6, CEACAM8, CHD1,
CHD2, CHI3L1, CHST12, CHST15, CHST7, CHSY1, CKAP4, CKLF, CLEC2B, CLEC7A, CPPED1, CR1, CREM, CRISPLD2, CRTAM, CSF3R, CTSS, CTSW, CXCR1, CXCR2, CYAT1, CYP4F3, DDIT4, DEFA3, DEFA4,
DEFB4A, DGLUCY, DTX4, DYSF, EDEM3, EGLN1, EIF2S3, EPHA4, ERAP2, ETS2, EZR, F5, F8, FAM169A, FAM8A1, FAS, FASLG, FBXL5, FCAR, FCGR3A, FCGR3B, FFAR2, FGFR1, FGL2, FKBP5,
FRAT2, FRMD4B, FSTL3, FYB1, G0S2, GCA, GLT8D2, GLUL, GNG10, GNS, GPR15, GPR18, GPR65, GPRC5A, GRAP, GZMA, GZMB, GZMH, GZMK, GZMM, H3C8, HCAR3, HSPA6, IFITM1, IFITM2,
IFITM3, IFNGR1, IFRD1, IGF2R, IGHV4-59, IGLC7, IGLL3P, IGLV1-44, IGLV2-11, IL12RB2, IL18RAP, IL1R1, IL1R2, IL2RB, IL6R, IMPA2, IMPDH1, JCHAIN, JMJD1C, KCTD20, KDM6B, KIR2DL2, KIR3DS1, KLRB1, KLRF1,
KRT23, LAMB3, LCP2, LIMK2, LITAF, LMNB1, LOC100127972, LOC100420758, LOC100509764, LONRF3, LPCAT1, LY96, MANSC1, MAP1LC3C, MAP3K2, MBOAT7, MED1, MEFV, MGAM, MKNK2, MLC1, MME, MMP1, MNDA, MSRB1,
MX2, MXD1, MYBL1, MYLIP, NADK, NAMPT, NBN, NBPF20, NCR3, NDE1, NEAT1, NFIL3, NINJ2, NR1D2, NRIP1, NRIP3, NSMAF, NUAK2, NUP98, OSBPL9, P2RY13, PADI4, PAK1, PAPSS2, PCLAF,
PELI1, PF4V1, PHACTR1, PI3, PIK3CG, PIK3R1, PIM2, PLAU, PLBD1, PLEK, PLGLA, PLXNC1, PNP, PPCDC, PPP1CB, PRELID3A, PRF1, PRR7, PSPH, PTAFR, PTGDS, PTX3, PXN, RAB11FIP1, RANBP2,
RAP1GAP2, RASA3, RASSF2, RESF1, RHOB, RIPOR2, RNASE2, RNASE3, RORA, RRM2, RSRP1, S100A8, SCD5, SEC14L1, SEC24A, SECISBP2L, SELPLG, SERINC3, SF1, SH3BP5, SIK1, SLC25A37, SLC26A2, SLC2A14, SLC2A3,
SLC38A1, SMA4, SMG1, SNN, SPAG1, SPAG9, SPIN1, SPON2, SRSF6, STX3, SYNE2, TACSTD2, TBC1D5, TECPR2, TES, TGM3, THBD, THEMIS2, TLR4, TLR6, TMEM176A, TMEM176B, TNFRSF10B, TNFRSF10C, TNFRSF17,
TNFRSF8, TNFSF13, TNFSF14, TOR1B, TPBG, TRDV3, TREM1, TRIB1, TSC22D3, TTPAL, TUBA4A, TUT7, TXNIP, UBE2V1, USP10, VNN2, VNN3P, XPO6, YES1, ZAP70, ZBTB18, ZDHHC18, ZEB2, ZFP36L1, ZNF331,
ZNF835, ZNF91

Study: GSE11393
